Organism: Rattus norvegicus
Source: Enrichr library DrugMatrix
Set type: genes differentially expressed in rat or human cells and tissues after a compound
Resource: https://ntp.niehs.nih.gov/drugmatrix/

Up-regulated or higher (303):
Akr7a3, Canx, Ftcd, Ube2g2, Alas1, Hmga2, Abcc3, Eef1b2, Plbd2, Nme2, Etnk1, Sult2a1, Lypla2, Pmvk, Cnppd1, Arf4, Ndufb11, Comt, Hspe1, Atp5mc1, Acaa1b, Rpl12, Dpp4, Wbp2, Plpp3,
Micos10, Enc1, Gsta2, Ninj1, Atp5pb, Timm23, Apoa1, Ubl3, Comtd1, Atp2b1, Itih3, Manba, G3bp2, Cxxc5, Snx5, Abhd17c, Cyp7a1, Ethe1, Pigr, Myh9, Akr1c14, Pgam1, Selenof, Timcc, Rcl1,
Tat, Insig2, Smim14, Shb, Ifrd1, Eif2s2, Ebp, Tmem134, Slc20a1, Psmd3, Banf1, Klf6, Atp5f1c, C17h6orf62-ps1, Mat1a, Zfp36, Eif4a1, Rpl10, Hspb8, Clu, Nlgn2, Plin3, Cyb5a, Ctsf, Erlin1,
Rpp14, Abcb11, Fmo5, Mrpl17, Mfsd2a, Dynll2, Dgat2, Rnf10, Mvk, Lamtor1, Rab6a, Ubqln1, Snw1, Secisbp2l, Mrps24, Eif3g, Acsl4, Rbp1, Adi1, Nupr1, Cyp2c6, Abcc2, Grpel1, Gabarap, Tmed2,
Fabp2, Glyatl2, Sub1, Acaa2, Pgcka1, Sec11a, Fads1, Rps20, Tmt1a, Tmem50a, Rraga, Gstm1, Gsta3, Cltc, Eif2s1, Tubb4b, Slc2a2, Acta2, Ece1, Tm4sf4, Slc3a2, Tsku, Zfand6, Bag3, Coa5, Atp5f1d,
Pgrmc1, Hprt1, Slc38a4, Slc22a18, Tpt1, Slc38a3, Rps8, Prelid1, Tcp1, CES5, Itih4, Nop9, Pcbp1, S100a16, Cideb, Cavin3, Cyp51, Copz1, Slc25a25, Mrps5, Dsp, Ephx1, Cstb, Suclg1, Snx3,
Tprg1l, Ugdh, Ap1ar, Gdi2, Mtch2, Cyp3a18, Ddx27, Sc5d, Decr1, Usp5, Ssr2, Cdh1, Pxmp2, Ppp2r1b, Ube2b, Pck1, Pnpla2, Epcam, Plpp2, Psma6, Lyplal1, RGD1565157, Atp6v0b, Etf1, P4hb,
Gc, Eif5, Rab11a, Sds, Hmgn1, Vdac2, Ets2, Mrfap1, Slc38a2, Ivns1abp, Rpl6, Tmem14c, Rnf103, Cyp3a9, Cdc50b, Dst, Atp5mc2, Psmb4, Myadm, Lhpp, Minpp1, HIAT1, Serpina10, Icam1, Akr1d1,
Bri3, Pxmp4, Ces1e, Atp5mc3, Sar1b, Selenow, Idi1, Mif, Mal2, Ptpn11, Retreg1, Dnajb9, Btg2, Emc3, Serpind1, Mrps12, Upb1, Tmem176a, Nqo1, Tpm4, Vmp1, Ppp2cb, Rad23b, P2ry2, Pecr,
Glmp, Phb2, Gda, Fads2, Atp5po, Abhd14b, F5, Fh, Rheb, Fah, Pbld1, Atp1b1, Acss2, Reep6, Hnrnpf, C1qbp, Manf, Cyp3a23-3a1, Slc39a4, Rps3a, Gstt3, Fdft1, Herpud1, Bzw1, Txn1,
Degs1, Npm1, Pgap6, Cisd1, Esd, Orm1, Ebpl, Tnfrsf12a, Acsm2, Fmo3, Cdc42, Nrbp2, Stat3, Pon1, Ppp2ca, UGT1A6, Hmox1, Serpina3n, Ncln, Dmgdh, Nudt4, Ciapin1, Fkbp1a, Ccs, Ndufa3,
Dram2, Msmo1, Rps10, Ak3, Tfrc, Fbxo6, Ube2z, Lurap1l, Perp, Psma1, Klf9, Psmd2, LOC120102456, Rab5if, Ctsl, Rps11, Sptbn1, Chka, Srxn1, Ap2m1, Ube2f, Ak2, Hmgcs1, Nit1, Gnptg,
Ctsd, Hmgcr

Down-regulated or lower (297):
Aadac, Aadat, Abcc6, Acadl, Acadm, Acads, Acadvl, Acat1, Acly, Acp2, Acy1, Adh1c, Adhfe1, Adora3, Adtrp, Ahcy, Alad, Alas2, Alb, Aldh3a2, Amacr, Amfr, Anapc11, Ang, Anpep,
Apcs, Apoa5, Apoc1, Apoe, Arap1, Arhgef19, As3mt, Asgr1, Asgr2, Atp5f1a, Atp5mf, Avpr1a, Azgp1, Baat, Bckdhb, Bkgd, Bola1, Bsg, C1qa, C1qb, C1qc, C3, C4bpa, C9, Ca3,
Carhsp1, Ccdc126, Ccdc80, Ccl6, Cd14, Cd302, Cd74, Cdc50a, Cdh17, Cdo1, Cela1, Ces1c, Cisd3, Clec4f, Cope, Cops9, Cp, Cpb2, Cpq, Crym, Csrp1, Ctsc, Cxcl12, Cyp1a2, Cyp2a2,
Cyp2c11, Cyp2c22, Cyp2e1, Cyp2f4, Cyp4f6, Dcxr, Ddc, Depp1, Dhrs3, Dhtkd1, Dio1, Dnase1l3, Dpyd, Dpys, Echdc1, Echdc2, Ei24, Enpep, Etfb, F10, Fabp1, Fabp7, Fahd2a, Fasn, Fcgrt,
Fcna, Fetub, Fgb, Fmo1, Fth1, Furin, G0s2, G6pc1, Gamt, Gbe1, Gcgr, Gckr, Glod5, Gls2, Glul, Gnmt, Gpat4, Grhpr, Gstt1, Gucy1b2, H1f0, Haao, Hacl1, Hadh, Hao2,
Hibadh, Hnrnpm, Hp, Hrg, Hsd17b10, Hsd17b6, HSD3B, Hspa5, Htra1, Ibsp, Id3, Ifngr1, Igfbp3, Il1rap, Immt, Inhbe, Inmt, Inpp5b, Inpp5d, Irf7, Isca2, Kank1, Khk, Pnp, Klkb1,
Kynu, Ldha, Ldhal1, Lipc, Litaf, Lmbrd1, LOC100910973, LOC120101643, LOC685548, Lrp1, Ltbp4, Luc7l2, Lypla1, Macrod1, Macroh2a1, Maob, Map2k5, Mbl1, Mcee, Mgat4b, Mgst1, Mogs, Mpc1, Mpst, Mrpl16,
Mrpl18, Mrps35, Msrb1, Mst1, Mtarc2, Ndufv2, Nedd4l, Nfe2l2, Nipsnap3a, Nit2, Nnt, Nomo1, Nr0b2, Nr1h3, Nr1h4, Nrep, Nt5e, Nudt16, Oaf, Os9, Osgin1, Ostf1, Otc, Pccb, Pdia3,
Pfkfb1, Pgk1, Phlda3, Pklr, Plac8, Plekhb1, Plg, Pmpca, Pnrc2, Pc, Pold4, Popdc2, Ppa1, Ppp1r3c, Prdx4, Prkd3, Prph, Psme1, Psme2, Pyroxd2, Rack1, Rarres2, Rb1, Rbis, Rdh7,
Retsat, RGD1561181, Rida, Rnase4, Rpl29, Rpl39, Rps15, Rps17, Rps19, RT1-Da, Scp2, Sdc2, Sdhb, Selenop, Sephs2, Serp1, Serpina3c, Serpina3m, Serping1, Shmt2, Slc19a2, Slc22a7, Slc25a30, Slc34a2, Slc37a4,
Slc39a8, Slco2b1, Smad5, Sod1, Sparc, Spcs3, Srd5a1, Stac3, Stat2, Steap3, Stmn1, Stmp1, Sts, Sult1a1, SULT1C1, Sult1e1, Tbca, Tgoln2, Tmed7, Tmed9, Tmem150a, Tmem223, Tnfrsf9, Tram1, Trap1,
Tsc22d1, Tspan12, Tst, Ttn, Tubb5, Txndc15, Tyrobp, Ube2l6, Ugp2, Ugt2b15, Uqcrc2, Uqcrh, Urod, Usp14, Usp18, Vkorc1, Vtn, Wfdc2, Xpo7, Yipf1, Zfp260, Zfp36l1

Set: Rifabutin-1500 mg/kg in CMC-Rat-Liver-3d
